Screen: Increased/decreased radiation resistance in hTERT-RPE1, Ionizing Radiation (IR) 3.0 Gy
Species: Homo sapiens
Database: BioGRID ORCS
Description: KO of genes with a negative Z-score confers sensitivity to radiation, KO of genes with a positive Z-score confers resistance to radiation
Cells: hTERT-RPE1 (Retinal Pigment Epithelium Cell Line)
Setup: Radiation Exposure, 18 Days, Ionizing Radiation (IR) 3.0 Gy
Phenotype: cell proliferation
Library: TKOv2 (CRISPRn, knockout, Cas9)
Format: Pool, positive and negative selection
Genes scored: 17315
Analysis: DrugZ
Hit criterion: Score.1 (Z-score) < -3.0 OR Score.1 (Z-score) > 6.0
Study: Olivieri M (2020), PMID 32649862

Hits (50):
- LIG4 (DNA ligase 4): Z-score -8.91
- NHEJ1 (non-homologous end joining factor 1): Z-score -8.65
- ATM (ATM serine/threonine kinase): Z-score -7.82
- SHLD2 (shieldin complex subunit 2): Z-score -6.72
- PNKP (polynucleotide kinase 3'-phosphatase): Z-score -5.48
- AMBRA1 (autophagy and beclin 1 regulator 1): Z-score -5.27
- CYREN (cell cycle regulator of NHEJ): Z-score -4.89
- SHLD1 (shieldin complex subunit 1): Z-score -4.84
- RNF168 (ring finger protein 168): Z-score -4.83
- NBN (nibrin): Z-score -4.81
- XRCC4 (X-ray repair cross complementing 4): Z-score -4.65
- MCPH1 (microcephalin 1): Z-score -4.17
- MAD2L2 (mitotic arrest deficient 2 like 2): Z-score -4.12
- RIF1 (replication timing regulatory factor 1): Z-score -4.04
- DCLRE1C (DNA cross-link repair 1C): Z-score -4.03
- SHLD3 (shieldin complex subunit 3): Z-score -3.86
- H2AX (H2A.X variant histone): Z-score -3.81
- PRH2 (proline rich protein HaeIII subfamily 2): Z-score -3.74
- ALDH1A1 (aldehyde dehydrogenase 1 family member A1): Z-score -3.66
- ULK2 (unc-51 like autophagy activating kinase 2): Z-score -3.59
- TP53BP1 (tumor protein p53 binding protein 1): Z-score -3.59
- NSG1 (neuronal vesicle trafficking associated 1): Z-score -3.55
- MTBP (MDM2 binding protein): Z-score -3.52
- MUC20 (mucin 20, cell surface associated): Z-score -3.42
- KRT74 (keratin 74): Z-score -3.39
- SLC31A1 (solute carrier family 31 member 1): Z-score -3.39
- UPK1B (uroplakin 1B): Z-score -3.34
- NAA30 (N-alpha-acetyltransferase 30, NatC catalytic subunit): Z-score -3.33
- BLCAP (BLCAP apoptosis inducing factor): Z-score -3.32
- PKP3 (plakophilin 3): Z-score -3.31
- MIDEAS (mitotic deacetylase associated SANT domain protein): Z-score -3.29
- KIF4A (kinesin family member 4A): Z-score -3.28
- DIRAS1 (DIRAS family GTPase 1): Z-score -3.28
- DNTTIP1 (deoxynucleotidyltransferase terminal interacting protein 1): Z-score -3.22
- STAG2 (STAG2 cohesin complex component): Z-score -3.22
- MAN1A2 (mannosidase alpha class 1A member 2): Z-score -3.2
- CKAP2 (cytoskeleton associated protein 2): Z-score -3.17
- BRCC3 (BRCA1/BRCA2-containing complex subunit 3): Z-score -3.17
- ATG3 (autophagy related 3): Z-score -3.14
- NPC1L1 (NPC1 like intracellular cholesterol transporter 1): Z-score -3.14
- CAB39 (calcium binding protein 39): Z-score -3.13
- SP3 (Sp3 transcription factor): Z-score -3.13
- ZFR (zinc finger RNA binding protein): Z-score -3.11
- TSPAN32 (tetraspanin 32): Z-score -3.1
- RAD1 (RAD1 checkpoint DNA exonuclease): Z-score -3.09
- PNPLA6 (patatin like domain 6, lysophospholipase): Z-score -3.08
- SUGP2 (SURP and G-patch domain containing 2): Z-score -3.08
- GYG2 (glycogenin 2): Z-score -3.07
- NFU1 (NFU1 iron-sulfur cluster scaffold): Z-score -3.01
- CAND1 (cullin associated and neddylation dissociated 1): Z-score -3.01
